# AE-48-EW32_0.01uM

Organism: Homo sapiens
Source: Harmonizome dataset NIBR DRUG-seq U2OS MoA Box Gene Expression Profiles
Set type: drug perturbation
Association: gene-drug perturbation associations by differential expression of gene following drug perturbation
Measurement: gene expression by RNA-seq

Dose=0.01uM, gamma-Secretase Inhibitors (Novartis)

Increased expression (1):
- ARF1 (ARF GTPase 1)

Decreased expression (1):
- COPG1 (coat protein complex I subunit gamma 1)
